Isocorydine_NCI-H661
Homo sapiens, Harmonizome dataset Tahoe Therapeutics Tahoe 100M Perturbation Atlas

Isocorydine perturbation in NCI-H661 cell line (Tahoe Therapeutics)

Set type: drug perturbation
Association: gene-drug perturbation associations by differential expression of gene following drug perturbation
Measurement: gene expression by RNA-seq

Increased expression (100):
- CDH6 (cadherin 6)
- COL11A1 (collagen type XI alpha 1 chain)
- COL5A2 (collagen type V alpha 2 chain)
- PEG10 (paternally expressed 10)
- UACA (uveal autoantigen with coiled-coil domains and ankyrin repeats)
- CDH10 (cadherin 10)
- LAMC1 (laminin subunit gamma 1)
- FOXP2 (forkhead box P2)
- MKI67 (marker of proliferation Ki-67)
- PRTG (protogenin)
- SPTBN1 (spectrin beta, non-erythrocytic 1)
- CALR (calreticulin)
- KMT2C (lysine methyltransferase 2C)
- HNRNPA1 (heterogeneous nuclear ribonucleoprotein A1)
- FNDC3A (fibronectin type III domain containing 3A)
- P4HB (prolyl 4-hydroxylase subunit beta)
- NCKAP1 (NCK associated protein 1)
- PCBP2 (poly(rC) binding protein 2)
- PABPC1 (poly(A) binding protein cytoplasmic 1)
- OSBPL10 (oxysterol binding protein like 10)
- MYH9 (myosin heavy chain 9)
- GPC3 (glypican 3)
- PDGFC (platelet derived growth factor C)
- EEF2 (eukaryotic translation elongation factor 2)
- KCTD16 (potassium channel tetramerization domain containing 16)
- USP22 (ubiquitin specific peptidase 22)
- EEF1G (eukaryotic translation elongation factor 1 gamma)
- RIMS2 (regulating synaptic membrane exocytosis 2)
- EGFR (epidermal growth factor receptor)
- ZC3HAV1 (zinc finger CCCH-type containing, antiviral 1)
- ZFPM2 (zinc finger protein, FOG family member 2)
- GMDS (GDP-mannose 4,6-dehydratase)
- POLR2B (RNA polymerase II subunit B)
- POTEF (POTE ankyrin domain family member F)
- OS9 (OS9 endoplasmic reticulum lectin)
- NFIB (nuclear factor I B)
- PDIA3 (protein disulfide isomerase family A member 3)
- SFPQ (splicing factor proline and glutamine rich)
- RPS12 (ribosomal protein S12)
- LRRC4C (leucine rich repeat containing 4C)
- GANAB (glucosidase II alpha subunit)
- MAGI3 (membrane associated guanylate kinase, WW and PDZ domain containing 3)
- KPNB1 (karyopherin subunit beta 1)
- CNTN6 (contactin 6)
- EIF3A (eukaryotic translation initiation factor 3 subunit A)
- HECTD1 (HECT domain E3 ubiquitin protein ligase 1)
- RAPGEF2 (Rap guanine nucleotide exchange factor 2)
- ZNF462 (zinc finger protein 462)
- APP (amyloid beta precursor protein)
- RPS2 (ribosomal protein S2)
- TPM3 (tropomyosin 3)
- SPIDR (scaffold protein involved in DNA repair)
- ADGRV1 (adhesion G protein-coupled receptor V1)
- DYNC1H1 (dynein cytoplasmic 1 heavy chain 1)
- EPB41 (erythrocyte membrane protein band 4.1)
- EEF1A1 (eukaryotic translation elongation factor 1 alpha 1)
- MYH10 (myosin heavy chain 10)
- SARS1 (seryl-tRNA synthetase 1)
- RNF213 (ring finger protein 213)
- EXOC4 (exocyst complex component 4)
- CSRNP3 (cysteine and serine rich nuclear protein 3)
- GOLGA4 (golgin A4)
- PCDH18 (protocadherin 18)
- CALU (calumenin)
- PFN1 (profilin 1)
- KHDRBS1 (KH RNA binding domain containing, signal transduction associated 1)
- LUC7L2 (LUC7 like 2, pre-mRNA splicing factor)
- SLC2A13 (solute carrier family 2 member 13)
- HNRNPK (heterogeneous nuclear ribonucleoprotein K)
- SRPK2 (SRSF protein kinase 2)
- UNC5C (unc-5 netrin receptor C)
- RBM6 (RNA binding motif protein 6)
- FAM117B (family with sequence similarity 117 member B)
- NR3C1 (nuclear receptor subfamily 3 group C member 1)
- SMARCA5 (SNF2 related chromatin remodeling ATPase 5)
- RALGAPA1 (Ral GTPase activating protein catalytic subunit alpha 1)
- ITPR2 (inositol 1,4,5-trisphosphate receptor type 2)
- NALF1 (NALCN channel auxiliary factor 1)
- NF1 (neurofibromin 1)
- MYL6 (myosin light chain 6)
- HNRNPA3 (heterogeneous nuclear ribonucleoprotein A3)
- TTC21B (tetratricopeptide repeat domain 21B)
- TBL1X (transducin beta like 1 X-linked)
- KIF5B (kinesin family member 5B)
- NR2F1 (nuclear receptor subfamily 2 group F member 1)
- MBIP (MAP3K12 binding inhibitory protein 1)
- FAT1 (FAT atypical cadherin 1)
- ARHGEF12 (Rho guanine nucleotide exchange factor 12)
- ZC3H12B (zinc finger CCCH-type containing 12B)
- RAB6A (RAB6A, member RAS oncogene family)
- BRWD1 (bromodomain and WD repeat domain containing 1)
- NSUN6 (NOP2/Sun RNA methyltransferase 6)
- COL3A1 (collagen type III alpha 1 chain)
- PRPF8 (pre-mRNA processing factor 8)
- AFDN (afadin, adherens junction formation factor)
- RPL26 (ribosomal protein L26)
- PTBP2 (polypyrimidine tract binding protein 2)
- MED12L (mediator complex subunit 12L)
- TFG (trafficking from ER to golgi regulator)
- HNRNPU (heterogeneous nuclear ribonucleoprotein U)

Decreased expression (100):
- IMMP2L (inner mitochondrial membrane peptidase subunit 2)
- CTNNA3 (catenin alpha 3)
- ROBO1 (roundabout guidance receptor 1)
- VIM (vimentin)
- PTMA (prothymosin alpha)
- HSPA5 (heat shock protein family A (Hsp70) member 5)
- PLPP1 (phospholipid phosphatase 1)
- CADM2 (cell adhesion molecule 2)
- NTM (neurotrimin)
- BACH2 (BACH transcriptional regulator 2)
- HCN1 (hyperpolarization activated cyclic nucleotide gated potassium channel 1)
- PPP1R12A (protein phosphatase 1 regulatory subunit 12A)
- RASAL2 (RAS protein activator like 2)
- TRIO (trio Rho guanine nucleotide exchange factor)
- MRPS30 (mitochondrial ribosomal protein S30)
- NRG1 (neuregulin 1)
- EMP1 (epithelial membrane protein 1)
- NPAS3 (neuronal PAS domain protein 3)
- CDC73 (cell division cycle 73)
- TRPS1 (transcriptional repressor GATA binding 1)
- SORBS2 (sorbin and SH3 domain containing 2)
- LHFPL6 (LHFPL tetraspan subfamily member 6)
- HSP90AA1 (heat shock protein 90 alpha family class A member 1)
- HDAC9 (histone deacetylase 9)
- ROBO2 (roundabout guidance receptor 2)
- RAI1 (retinoic acid induced 1)
- TMSB4X (thymosin beta 4 X-linked)
- AHNAK (AHNAK nucleoprotein)
- ANKRD33B (ankyrin repeat domain 33B)
- SMURF2 (SMAD specific E3 ubiquitin protein ligase 2)
- TMSB10 (thymosin beta 10)
- SEMA3A (semaphorin 3A)
- GNAS (GNAS complex locus)
- SAMD4A (sterile alpha motif domain containing 4A)
- NHSL1 (NHS like 1)
- LYST (lysosomal trafficking regulator)
- MED13L (mediator complex subunit 13L)
- HMGB1 (high mobility group box 1)
- FNDC3B (fibronectin type III domain containing 3B)
- NEBL (nebulette)
- ZSWIM6 (zinc finger SWIM-type containing 6)
- USP53 (ubiquitin specific peptidase 53)
- HSPD1 (heat shock protein family D (Hsp60) member 1)
- RPLP1 (ribosomal protein lateral stalk subunit P1)
- HMGA2 (high mobility group AT-hook 2)
- BMPR2 (bone morphogenetic protein receptor type 2)
- RPS24 (ribosomal protein S24)
- ZNF217 (zinc finger protein 217)
- COL1A2 (collagen type I alpha 2 chain)
- SMCHD1 (structural maintenance of chromosomes flexible hinge domain containing 1)
- MPG (N-methylpurine DNA glycosylase)
- HSPB1 (heat shock protein family B (small) member 1)
- IGF2BP3 (insulin like growth factor 2 mRNA binding protein 3)
- KCNQ5 (potassium voltage-gated channel subfamily Q member 5)
- ADGRG6 (adhesion G protein-coupled receptor G6)
- USH2A (usherin)
- SSR3 (signal sequence receptor subunit 3)
- FBXO11 (F-box protein 11)
- UTRN (utrophin)
- ERBB4 (erb-b2 receptor tyrosine kinase 4)
- PALLD (palladin, cytoskeletal associated protein)
- PRELID2 (PRELI domain containing 2)
- CAVIN1 (caveolae associated protein 1)
- MARCHF6 (membrane associated ring-CH-type finger 6)
- FILIP1 (filamin A interacting protein 1)
- PTGES3 (prostaglandin E synthase 3)
- CERT1 (ceramide transporter 1)
- KMT2E (lysine methyltransferase 2E (inactive))
- RDX (radixin)
- CACNA2D1 (calcium voltage-gated channel auxiliary subunit alpha2delta 1)
- PARD3B (par-3 family cell polarity regulator beta)
- PCLO (piccolo presynaptic cytomatrix protein)
- ITSN1 (intersectin 1)
- MAP4 (microtubule associated protein 4)
- SRP54 (signal recognition particle 54)
- ATRX (ATRX chromatin remodeler)
- CTNNA2 (catenin alpha 2)
- ADGRL2 (adhesion G protein-coupled receptor L2)
- DENND5B (DENN domain containing 5B)
- CELF1 (CUGBP Elav-like family member 1)
- CPA6 (carboxypeptidase A6)
- JMJD1C (jumonji domain containing 1C)
- IGF1R (insulin like growth factor 1 receptor)
- RAD51B (RAD51 paralog B)
- BIRC6 (baculoviral IAP repeat containing 6)
- PRR16 (proline rich 16)
- PCDH9 (protocadherin 9)
- DST (dystonin)
- KLHL5 (kelch like family member 5)
- NPM1 (nucleophosmin 1)
- RTN4 (reticulon 4)
- IRF2BP2 (interferon regulatory factor 2 binding protein 2)
- TNS3 (tensin 3)
- SLC44A5 (solute carrier family 44 member 5)
- SERBP1 (SERPINE1 mRNA binding protein 1)
- ZNF385D (zinc finger protein 385D)
- UPP1 (uridine phosphorylase 1)
- NFE2L2 (NFE2 like bZIP transcription factor 2)
- BTBD3 (BTB domain containing 3)
- SLC38A2 (solute carrier family 38 member 2)
